# PPARG OE MOUSE GSE10192 CREEDSID GENE 2731 DOWN

Organism: Mus musculus (genes given as human orthologs)
Source: ChEA3 benchmark signatures
Content: genes that go down after a single transcription factor is knocked out, knocked down or overexpressed (GEO study)

Genes (237):
ACAD11, ACKR3, ADAM12, ADAM19, ADAMTS12, ADAMTS4, ADCY3, ADGRG2, AFAP1L2, AFP, AGA, AHNAK2, AHR, AK3, ALPL, AMPD3, ANGPT4, ANKRD6, AP1G2, AQP5, ARGLU1, ARHGAP24, ARL4C, ARTN, ASGR1,
B2M, B3GNT9, BDKRB1, BMP1, BST2, CBLN1, CCN4, CDH2, CDYL2, CEBPB, CEMIP, CERCAM, CFH, CH25H, CHST11, CHST8, CLEC11A, CNR1, COL11A1, COL7A1, COL8A1, CP, CPA6, CPEB1, CPNE2,
CXCL1, CYP7B1, DAPK1, DAPK2, DHTKD1, DNM3OS, DPYSL3, DUSP4, DUSP6, E2F8, EBP, EDA2R, EFNB2, EGR1, EGR2, ELOVL4, EMB, EPHA3, EREG, F2R, FAP, FARP2, FBLN2, FBN2, FGF2,
FMOD, FOS, FOSB, FRMD6, FRRS1, GASK1B, GCNT1, GDNF, GPC4, GPR176, GPR39, GRB10, GREM1, GRIA3, GSDMD, GSTT1, H2BC4, HAS2, HBEGF, HES1, HMOX1, HS6ST2, HTATIP2, IBSP, IER2,
IER3, IFI27, IL11, IL12A, IL38, IL6, INHBA, INSC, ITGA9, JUNB, KCNK2, KCTD11, KHDRBS3, KIF26B, LAMA1, LAMA4, LIF, LIFR, LIMCH1, LPIN3, LRP4, LTC4S, LYPLAL1, MAGI2, MALAT1,
MANBA, MDGA1, MEAK7, MEGF10, MEGF6, MMP13, MMP2, MYH10, NDNF, NDRG4, NEAT1, NFE2L2, NFKBIZ, NGF, NIBAN3, NID2, NLRC5, NME4, NMNAT2, NOP58, NREP, NRG1, NT5DC2, OLFM1, OLFML2B,
P2RY2, P4HTM, PANX3, PCDHB5, PCDHB7, PDGFD, PDGFRL, PFKFB4, PHLDA1, PLA1A, PLA2G4A, PLAGL1, PLAT, PLCE1, PLCXD2, PLEKHG4, PLPP6, PLTP, POGLUT2, PORCN, POSTN, PRXL2B, PSMB8, PSMB9, PTGS2,
PTH1R, PTPRD, PTPRVP, PTX3, RASL11A, RBMS3, RCAN1, RETREG1, RFTN1, RGS16, RHBDD1, RHOB, RTN4RL2, S1PR1, SCN2A, SDC1, SEC14L2, SEMA4C, SERPINB2, SIPA1L2, SLC20A1, SLC20A2, SLC41A2, SLC4A7, SLC66A3,
SLC7A7, SLCO3A1, SLIT3, SMIM3, SNORD89, SOCS2, SOCS3, SOX9, SPHK1, SRPX, STC2, STEAP1, STON2, SYT13, TBX3, TCN2, TENM4, TET2, TIPARP, TMEM117, TMEM176A, TMEM176B, TMEM18, TMEM45A, TNC,
TNFRSF19, TNN, TSKU, TTC12, TTC9, VGF, WIF1, WNT10A, WNT4, ZDHHC24, ZHX2, ZSWIM6
